# hydroxyprogesterone

Organism: Homo sapiens
Source: Harmonizome dataset LINCS L1000 CMAP Chemical Perturbation Consensus Signatures
Set type: small molecule perturbation
Association: gene-small molecule associations by differential expression of gene following small molecule perturbation
Measurement: gene expression by L1000 assay

Increased expression (247):
H6PD, BTN2A3P, EPB41L2, CXCL8, IQSEC3, USP14, DNM1, POFUT1, TCL6, ARPC1B, UPK1B, FAM107A, CTF1, CHERP, ELF3, SKIC2, CXCL2, CXCL1, CUL7, SLC11A2, NPR1, CLASRP, GNL1, NYNRIN, LY75,
MAPK9, PTGIR, CRTAP, SLC4A1, POU3F4, NSD3, CCNL2, LY6G6D, AMOTL2, TP53BP2, SOCS3, CACNG5, GCA, SEPTIN11, DGCR11, PTPN12, NISCH, UBL3, WSB1, IL1RAP, FUZ, MVP, ALOX15, TOP2A, SCARA3,
FIBP, KCNC3, KCNQ1DN, DHRS1, LIF, ALPL, KIF25, NNMT, CYP1B1, PCOLCE, CLCF1, EIF4G1, KHDRBS1, LEPR, SKI, VPS52, INE1, PADI1, PCDHB13, SSH3, CCNE1, DKKL1, ALAS2, THOC1, CD248,
LCN2, NCOA3, EDA, ANXA4, CCNA2, HOXB3, PAPPA, ACKR3, PHLDB1, GBF1, DNTTIP2, CXCL3, YBX2, DCPS, PRAMEF12, CD226, PRSS53, RND3, ADAMTS2, FOSB, CNTN2, H2BC12, GPR37L1, JUN, UPK3B,
TRO, TNC, MIR124-1HG, APPBP2, CCND3, PCDHB6, SUN2, OTOF, CSF1, PENK, SF3B2, CYP4F12, FGF23, GRB7, ALS2CL, UNC93B1, HTATSF1, PTPRU, NFIX, PGLYRP4, ITGA2B, TMC6, DRC11, GRIK5, YES1,
MMP9, PPA1, UBOX5, C1GALT1, ZNF467, EPS8L2, PLXNB1, NOX5, NUDCD3, RRBP1, RAB13, SEPTIN7, TCEA2, DDHD2, CST8, MYO6, GYPB, CACNA1G, OR10H1, MC1R, CYP1A1, TCIRG1, ACTR3, LAPTM4B, DDR2,
PYGL, APMAP, ARHGEF1, ITPKC, PDGFRA, USF2, PTP4A2, SMC3, TNFRSF1B, GRM4, SEMA6B, UGCG, MS4A5, CD22, PACS1, COL7A1, KCNK15, ADAM9, POLD2, BACE1, PCDHB12, TPST1, ZNF862, HLTF, BCL6,
MIS18BP1, PAX8, RHCE, OGDHL, GNB1, TPM1, LTA, CCDC9, ERLIN1, SPANXD, PIK3CG, TRIM58, CR1, SYT2, CTSL, PTGFR, GNL2, MAP4K2, UFL1, TFDP3, SLAMF1, ODAD2, HSD17B10, PRSS22, MICU2,
PTPN2, AQP5, MAP1LC3C, DDX18, DPP3, MUC1, CUL9, CD81, TBX21, CPNE3, IL21, IL13, CMKLR1, CCL19, VAMP3, PLAGL2, GDF5, APC2, RAB6B, A4GALT, CXCL5, CXCL6, CH25H, P3H3, TFF1,
PPP4R1, ATP6V1B1, RASA3, PARL, TBC1D5, ACSL5, CHD3, SEM1, PAK4, PDE7B, LIMA1, NFAT5, PTK7, KIR2DL1, TCL1B, CCL4, PAK2, KIF3C, UXT, COL5A1, EML3, FAM182A

Decreased expression (281):
AP3S2, SCAI, GPRASP3, RAD51B, ABCD2, TUBGCP5, CDKN2A, PTGES3, ITPKA, MAPKAPK5-AS1, SUV39H2, LINS1, CLDN8, RCAN3, MRPL46, KIAA0408, PPCDC, CFAP44, COQ6, R3HCC1L, SBSPON, CWH43, MRPS11, ZNF189, ATF4,
ZNF557, HTN3, FBXL14, RYR3, LHCGR, MARF1, REPS1, LRIG2, ZNF204P, BRINP3, BRCA2, P2RY1, RADX, TIGAR, FABP7, HSPA6, PPP1R12B, ZNF675, SPATA7, FAM234B, SNRPD3, POP7, KIAA1549L, HTR4, RTCB,
VEZT, ASB7, TRIM36, PCLO, THAP9, DIO2, MOB3B, HTN1, ZNF711, MCHR1, ZNF484, SMPDL3A, UBFD1, NBEA, ELOVL4, PUM2, INVS, CNGA3, EPM2A, HESX1, ZSCAN32, UQCR11, IFNA2, GNE, SAP30L,
IARS1, CCDC82, NR5A2, OAS1, MTNAP1, JOSD1, RPUSD2, ARHGAP32, MAPK10, NAP1L2, RIGI, BCO1, NUMB, UQCR10, EPHA5, PDE12, IQGAP2, DENND5B, HEXA-AS1, PCGF1, PPARGC1A, SRRD, GPATCH2L, MINAR1, ANTKMT,
TPI1, ITPR1, BNIP1, ZNF232, GPC5, ZNF10, PFKFB2, C10orf88, PRIM1, MAGIX, ZNF510, ALOX12B, PHKA1, HSPBAP1, CD44, HSD3B1, TACO1, EOLA1, SCAPER, CHRNA6, BBS7, NKAPD1, MRM3, THOC5, C1orf21,
SIGLEC7, AGO2, MCAT, WDR25, ACP1, SIDT1, NUP62CL, CDKL3, DPEP2, SNHG20, SPECC1L, SNX29P2, SLCO1C1, RPE65, SLC28A2, RNASEH1, FERRY3, CEP152, PWAR5, FAM120C, CA4, SEC61B, TXLNG, KLHL4, HILPDA,
ZNF74, ZCCHC4, FCGR1A, ARSF, ATP1B2, POLR3E, DCAF17, PREB, KIF16B, SLC16A10, SSTR2, PTPRK, FICD, NDUFA6, MATCAP2, ARL14, ZBED8, RNF186, TTLL7, SPR, TRIB3, DCTN4, CST5, BEST2, MS4A12,
FAM186A, CEBPG, MTMR11, HHLA2, AZGP1P1, KBTBD11, EIF5, CCDC121, QTGAL, FAM13B, DSG1, POPDC2, BAIAP3, CCSER2, SLC4A8, DNMT3L, NANS, IL1R2, SETMAR, KLF8, CEP97, PIN4, MGAT4C, CC2D2B, NPY2R,
PAX6, RAD52, ZNF41, CSRNP3, METTL16, IQCH, FZD3, LONRF3, EDDM3A, SSPN, ADPRM, EDDM3B, GAB1, GRIK1, ZNF614, ALKBH1, RHPN1-AS1, PDIA6, DAP3, HPCAL1, HPSE, HDHD3, ANKH, KCNB1, DGKE,
ZMAT5, ADAM7, DYRK4, RLBP1, CRYBA2, ACSBG1, DENND2A, IFT27, MIS12, PXMP4, SPINT3, MYBPC1, ODAM, RAPGEF4, CDCP1, MYRIP, RREB1, PKP2, KPNA5, PON3, MSR1, LINC01278, JAKMIP2, BDNF, PIAS1,
P2RY4, NDUFAF7, DAD1, OR2J3, AHCYL2, NAGPA, CZIB, KIAA0753, GUCA2B, VIP, SSR4, ADAP2, NFYB, PCYT1B, BCL2L13, DMD, XPO4, PALB2, COQ7, TMED3, EOLA2, MYH15, ZSCAN12, SNX16, MAOB,
MYOM2, ALOX15B, GAN, ZNF500, GRPEL1, ING4
